SLC16A4
Homo sapiens, Harmonizome dataset LINCS L1000 CMAP CRISPR Knockout Consensus Signatures

solute carrier family 16, member 4.  (NCBI Entrez Gene Database, 9122)

Link: https://ncbi.nlm.nih.gov/gene/9122
Set type: gene perturbation
Association: gene-gene associations by differential expression of gene A following perturbation of gene B
Measurement: gene expression by L1000 assay

Increased expression (249):
GAPDH, FCGBP, MBD1, MT1E, PTPRN2, BEX1, A2M, HEY1, MTUS1, ATP1A2, CXCL14, CLCA1, CCNF, LGALS13, MT1HL1, ABCA8, PTPRZ1, MT1H, MT1F, SYNM, MT2A, CEACAM5, ADIRF, PRDX2, CD40,
NPTX2, TFF3, PLA2G2A, SLC4A4, LCP1, MT1X, ID1, OLFM1, MAGEA3, NES, IMPDH2, MUC2, SCG5, TCF7, ATP5MC2, HELLS, CDC20, ERLIN2, FEZ1, NTS, JADE2, POLE2, RPS4Y1, CPT1A, MEN1,
TFPI, RPA3, FADS1, PAN2, FASN, GTSE1, SPARCL1, ADH1C, NTRK2, MT1M, SLC25A15, SRPX, CFH, PCSK1, VWF, MCM5, PRIM1, TMEM176B, FANCI, FSTL1, NUP93, THYN1, LYZ, SCRG1, FABP1,
INSIG1, SYNE2, DEFA5, CDCA4, PIR, NUP85, PHGDH, PTTG1, ARL6IP1, MT1G, FRZB, KIF20A, FOXM1, PRR11, RELN, NPY1R, CEP15, AQP1, CRK, NFIB, DCXR, RAPGEF5, GINS2, CLC, TMEM204,
ADGRL4, SUV39H1, LAMA4, SORBS3, CDKN2C, CIRBP, EIF4EBP1, S1PR1, GREM1, NLGN4X, CNR1, LSM5, MYH11, LIG1, CLDN5, SF3A3, CDC7, CRELD2, AKR7A2, MMP1, PSRC1, EPRS1, NSD2, CDO1, NR3C2,
LARS1, SPINK4, KIF18B, PAFAH1B3, ATP5PD, ACD, RNASEH2A, SPINK1, CNOT9, SRGN, SCD, PBK, CPS1, SEMA5A, PCDH17, NCAPD3, ATP8B1, PRKDC, BRCA1, ZNF721, FOXF1, ALDOC, REG1B, SELENOW, GUSBP3,
ACSL5, HAUS2, PRC1, HADHA, APOD, EMP2, EI24, GPM6B, ZNF160, CPE, RPL13, DDX11, HMGB1, RGS5, CD93, APOC1, ARHGEF40, COLEC12, CSPG5, HMGB2, NCAPG2, LEPR, SFPQ, DPYSL3, S100B,
HMG20B, RNASE1, ELOVL6, KLRB1, GNE, BARD1, ZBTB20, HBB, CBR3, DUT, PROS1, ARHGAP15, KCNE4, SPARC, LRP4, GLOD4, TRIM9, ACACB, TIMP4, UGT2B15, GUSB, FBXW12, SORBS1, MSANTD2, KRT20,
LMNB1, FABP4, DCHS1, PCGF2, PMP2, TUBB2B, UGT2B17, GATM, PAPSS2, STT3A, NCAN, CYTL1, RAPSN, MAGEA12, HNRNPM, PLK1, C8orf33, DTYMK, IMPA2, MSX1, DEFA6, CNOT7, SOBP, B3GNT1, ISYNA1,
VDAC3, FANCG, KIF14, SATB2, H2AX, SLC26A2, ALDH1A1, MMP3, PKIA, ICAM2, SNRPG, ROBO1, DDIT4, MTHFD1, AKAP12, DPY19L1, SNRNP40, HNRNPA2B1, ITM2A, CXCL12, RFC5, SGCG, REX1BD, OIP5

Decreased expression (250):
TACSTD2, HLA-DQA1, FOLR1, CDH3, RNF167, KRT7, DSP, H2BC5, PERP, CITED2, TPD52L1, TNIP1, TNFSF10, PRSS8, DEPTOR, AMDHD2, ADM, H2AC6, GALNT3, CTSH, PHLDA2, KRT17, AZGP1, PDZK1IP1, SEMA3C,
GPRC5A, WFDC2, FHL2, ATP6V1D, YPEL5, STK26, H1-2, CDKN1A, CAPG, TNFRSF12A, SERPINB2, PPL, PLK2, HACD1, LGALS2, CLIC3, PPP1R15A, TPM4, HSPA1A, H2BC12, GADD45A, CD55, STC2, ERBB4, NUPR1,
FOSB, LTF, MVP, WT1, RASGRP1, FOSL2, AMOTL2, PLAAT3, RND3, EPCAM, OPN3, AUTS2, ARHGEF3, CFB, SH3YL1, ATP6V0E1, SIRT3, EPS8L2, OPTN, SLC6A14, SAMD9, EMX2, MEIS1, PTK2, CD9,
KRT16, SLPI, DDA1, RRAS2, YBX3, TBC1D9, KRT14, POLDIP2, ARL6IP5, ENC1, SLC38A1, ANTXR1, KLK11, EREG, AMIGO2, TES, ATF3, GLS, BIK, PRSS23, ZMAT3, ANXA3, NEU1, ANXA4, CCNG2,
EYA2, CXCL10, ZNF195, STK38L, CXCL13, TPM1, TIGAR, KLF4, ITGAM, SPTSSA, SOX4, TMEM45A, ESRP1, AIM2, SLC31A2, SERPINB7, VTCN1, RAB25, FNDC3B, GDE1, ADAM10, TIPARP, TRIM22, CDH1, ZNF185,
CYP1B1, MIR22HG, HSPH1, GPR87, MYOF, SRCAP, KRT23, IRF7, NMD3, BBOX1, TUFT1, COL4A5, CTSV, LOX, IL32, DNMT3A, HERC6, CST6, SCPEP1, SIK1, AK1, SERPINH1, ZBED2, SPINT1, KIN,
CORO1C, SERPINB8, LGALS3, RIPK4, VLDLR, VAMP8, DEFB1, DRAM1, KRT81, CXCL11, KYNU, PTP4A1, MAP7, GPX3, ATP6V1G1, SVIL, SGK1, DUSP4, IFRD1, GLRX, CRISP3, FRY, KLK10, PTK2B, SMPDL3A,
PYCARD, ARL8B, SPINT2, SLC34A2, MMP7, RIT1, SLC14A1, PHACTR2, FXYD2, GRN, PFKP, PEA15, NPC2, TPST2, SLC2A1, HPN, GABRP, SULT1C2, ISG15, FCN1, CLDN4, SINHCAF, DHRS7, CSTA, MET,
SLC25A36, RNF7, H2BC21, ITPR1, TFEC, TIMM9, CLCA2, GAB2, PSAP, EHF, ROGDI, SGMS1, RSAD2, DUSP14, TMPRSS2, CCN3, ADA, EOLA1, CDS1, STAM, VNN1, DNAJA1, CDK18, GMPR, ZFP36,
IL18, PCP4, PGGHG, RAB11FIP1, FHOD3, SH3GLB2, SLC25A46, FIS1, LAMB3, RGS4, IDO1, SCEL, CCNB1IP1, SLC12A8, RHCG, VAMP7, ARMCX3, SPAG1, PMAIP1, OSBPL10, CD46, NCK1, RAP2C, FLNA, MFAP5
